# arecoline

Organism: Homo sapiens
Source: DSigDB
Evidence: expression signature from Connectivity Map microarrays

Down in HL60 cells (14):
- ADAM10 (ADAM metallopeptidase domain 10)
- BRIP1 (BRCA1 interacting DNA helicase 1)
- CCNE2 (cyclin E2)
- CD46 (CD46 molecule)
- CLIC4 (CLIC family member 4)
- DDX3X (DEAD-box helicase 3 X-linked)
- ERLIN1 (ER lipid raft associated 1)
- ITGA4 (integrin subunit alpha 4)
- LMAN1 (lectin, mannose binding 1)
- MBNL1 (muscleblind like splicing regulator 1)
- NXT2 (nuclear transport factor 2 like export factor 2)
- PRKAR1A (protein kinase cAMP-dependent type I regulatory subunit alpha)
- TMED2 (transmembrane p24 trafficking protein 2)
- TSN (translin)

Down in MCF7 cells (1):
- RAD23B (RAD23 nucleotide excision repair protein B)

Down in PC3 cells (1):
APP

Up in PC3 cells (1):
DCAF7
